Organism: Homo sapiens
Source: Harmonizome dataset LINCS L1000 CMAP Chemical Perturbation Consensus Signatures
Set type: small molecule perturbation
Association: gene-small molecule associations by differential expression of gene following small molecule perturbation
Measurement: gene expression by L1000 assay

Increased expression (266):
CDADC1 OLAH DET1 BMP2K CA4 CLCN5 KIF16B SLC28A2 NDUFAF7 KBTBD11 SLC5A12 NAT8B NRIP2 MRPS11 PPY2P PDGFD KCNK12 GLA LRRC19 XPNPEP3 ESRRB CCDC82 IFT27 AKR7A2 LAMC3
COQ7 IL1B MGAT4C CHP2 WRNIP1 TRADD TXK PIGL ZNF362 SLC22A11 ATP5ME PKDREJ UQCR10 RPL23AP7 SLC13A1 AGRP HFE TAS2R9 SLC9A2 TBC1D15 TTBK2 YARS2 UGT2A3 CPA4 RCAN3
FAM90A1 FAM186A FLCN ZNF484 SRRD PPEF1 SLC26A3 CCDC121 YWHAH-AS1 CILK1 AFF2 REG1A GNL3L MYH15 HEATR3 KIAA0319L OCEL1 B3GALT5 VEZT SMURF2 TRHDE UQCR11 CNOT2 ARHGAP21 STAG1
MRPL46 TIAM2 APRT REG1B STEEP1 HS3ST3B1 KARS1 GAK SLC5A1 C1orf21 PBLD TRMT2B LLPH SLC22A6 EIF2D TAF1B THAP9 SLC22A2 SPRYD7 OCRL SMPDL3A OPN1SW UPK1A WBP11 UTF1
TRPM3 SPATA6 DENND2A IL1RAPL1 HOXD13 NANOG KL MBTD1 CHST5 ECEL1 NDNF NAP1L2 PIGG SNRPA1 ABCD2 ZNF804A POLR1B TNN KIAA1614 THAP10 UBB CYP17A1 CASP5 TXNDC15 PARM1
LRRC17 STXBP2 CHEK2 FGF13 PRR5 GPRASP3 QTGAL HEXA-AS1 PNLIPRP2 PDE12 HOMER2 HELLS ORC6 NLGN1 GRIN2B H2AZ1 TUBAL3 AMD1 MFSD11 ABCB1 SLC4A8 CRACDL RNF186 USP2 PSMC3IP
HHLA2 VSIG10 L1TD1 SLC12A3 IL11RA DSN1 ADAMTS12 NETO2 HGF GDNF TTI1 HSPA12A THAP7 TEX10 SCN1A H1-0 TMED3 SLC22A13 RBM28 FOXF1 AP3S2 GATA6 CROCCP2 RTCB TAC1
PPCDC CPNE6 ADCY10 GIPC2 DNAJB14 GINS3 TRIM36 EOLA2 QPCTL SMC5 EMC9 FN3K NFE2L2 NME6 TOX TBX3 RBL1 OR3A1 ADGRB3 DHRS2 PROM1 GALC OGN IPPK KCNMB4
TRPV5 AJAP1 LPAR1 MPHOSPH9 BRCA2 REG3A BBOX1 SLC25A17 LARS1 ZNF652 SHH LRIG2 AIRIM MTNAP1 CNTLN AKAP10 DDIT3 WDR25 TXN2 RAB21 ZBTB24 ATP8B4 ACE2 GALR3 TMEM144
TCF7 GNLY LY6G6C ZG16 FBXL14 CCNJL FYB1 NOC3L PSPH RABGAP1L PTH1R NAIP HSPBAP1 CUBN ZBED8 CEP63 USB1 POLR3G PTN ZNF189 MT1F BBS10 CC2D2B GOLGA6A VPS9D1
SAP30BP CBX7 ARMH3 PI4K2A MSH4 ETV3 TIPIN TRMU H2AC8 PCLO XCR1 PRPS2 FAM234B RYR3 HSD3B1 RAD51AP1

Decreased expression (221):
CYP2E1, SERPINA10, GLI3, HSP90B2P, NDUFV2, LTA, F2, SF3B4, ELK1, C8B, NAPG, F5, HTATIP2, DLX5, TDO2, COPS8, SNED1, SLC29A2, ITGB5, NSD3, PADI1, UXT, ABCB4, EPS8L2, NUDT3,
MTDH, PLXNB1, SAMD9, RAB3D, HPX, GRAMD2B, PRSS53, ADH1A, HGD, SAA4, KDM1A, BAAT, ZIM2, SMARCA5, STK25, CFHR2, ATP1A1, MEN1, HDAC6, ITIH3, NT5E, HABP2, IPO7, PPP1R13L, STUM,
MALT1, CBR1, ORC2, CYP2C9, PPA1, SERPINC1, FEZ1, RGS14, GTF2H4, UNC93B1, PSMB1, ZNF106, ZBTB18, STK17B, TMBIM1, EPHA1, TCL1A, DRC11, RNF146, E2F5, HAMP, ITIH2, CES1, ERMP1, ADH7,
ADAM28, DPP3, BDH1, HPS5, TRAK2, GABPB1, NDUFA10, PON1, APOC3, PHF10, ATP2B2, MAT1A, ATP6V1H, MAP3K5, APOH, CDK5R1, CPSF1, BACE1, LEPR, GPR35, SGK2, YWHAZ, LRP5, SF3B1, CD82,
GTF3C5, MUC5B, COMP, TOP6BL, DCPS, SEPTIN11, CCT3, CTSD, MYO6, TPD52L1, RTCA, MS4A1, ITIH1, SLC25A15, KPNA3, BMX, CYP2D7, CP, SEC14L1, LOXL1, DLX6, C8A, SLC9D1, IRF8, SPP2,
PIAS3, UBL3, CLK2, PTBP3, EIF4G1, NCOA3, HTRA2, CCR6, PSMA1, OSBPL3, AKAP1, CSK, CPT1A, CTAGE9, AHSG, LMTK2, PYGB, IL4R, PASK, HP, RPL29, C4BPA, RIDA, AKR1C4, FGB,
NR0B2, CBL, TP73, DAG1, APOA1, NNT, C4BPB, MACROH2A2, ZDHHC13, AMBP, VTN, TUBB2A, SYMPK, PAK4, ZC3H13, BZW1, STARD7, LTBP2, STX10, CASR, WDR91, UBA6, YES1, HSPB7, TFF1,
CD70, THEMIS2, DEFB1, PLA1A, CYP4F12, KAT5, UBR5, IFI30, INPPL1, TRAK1, CD22, AHCYL1, PDE4DIP, KALRN, LUC7L2, F11, CAMSAP1, ESRP2, ZBTB7B, CBX1, CCKAR, BLMH, RPL7A, FUZ, RAB2A,
LINC01963, CDC50A, ART1, RAB14, VAMP7, CSTB, ESD, FOXA2, PRB3, NUP62, NMD3, TMEM74B, LMBRD1, ZFTRAF1, CAPN1, ITGB3, MAVS, C11orf58, PNN, CYP3A4, CEACAM5

Set: BRD-K36320220
